Set: Markers Present In Sst Chodl GABAergic Neurons PMID26727548
Species: Mus musculus
Database: Enrichr library HDSigDB Mouse 2021
Study: PMID:26727548
Set type: gene signatures collected for Huntington's disease research
Resource: https://www.hdinhd.org/

Genes (16):
Adgrg6 Bace2 Cdca7 Dnase1l3 Gabrg1 Gpr151 Gpr88 Hcrtr1 Htr7 Insl6 Krt18 Mcub Ndst4 Nos1 Sit1 Tacr1
